CPC020 VCAP 6H-BRD-K06750613-10.0
Homo sapiens, Enrichr library LINCS L1000 Chem Pert

Set type: genes differentially expressed after treatment with a drug or compound
Resource: https://clue.io/

Up-regulated or higher (60):
CFH GAR1 NR0B1 ADH5 SYNE2 BCKDK PLCB3 SKIC2 HLA-DMA CTBP1 DHRS2 H2BC4 RAB27A CALD1 HFE PDE4DIP PAK4 BCL10 APOBR BLNK KCNK1 CD44 OPCML CCNA2 DLG1
CENPF ADRA2B FASTKD2 EGFR APPBP2 HIGD2A APRT C1orf54 GTF3A ASPA CACTIN BLOC1S1 UTP25 C2orf72 LINC00588 BABAM2 EDEM2 GHITM DPM2 RHOV INTS3 P4HA2 USP29 SPAG7 GCFC2
CMC2 ALDOB ASPN AOX1 CDC45 ERG28 SUV39H1 SORBS3 GK2 ATP2A3

Down-regulated or lower (30):
INTS9, GPC4, AKR1B1, ZNF83, IFT122, KERA, RNMT, COASY, ZXDB, ARHGAP19, ITGA2, RPS6KA1, SEC63, RETREG2, MARF1, BAZ1B, PSMD10, TMEM109, TEDC2, ITPK1, PLXNB2, NUBP2, ATP6V0E1, ADRA1A, INSIG1,
ITPR1, DPF2, MVB12B, GDF10, LPGAT1
